Organism: Homo sapiens
Source: CM4AI KOLF21J CRISPRi Gene Perturbation Atlas, Harmonizome

Up-regulated genes (242):
GREM1, HHEX, ZBTB38, CNTN6, FOXI2, PSD4, TRIQK, PIGP, ZNF593OS, RUNX3, TBX10, GAB4, CD28, NOBOX, KLHL33, CCDC197, KLK7, ZNF610, C18orf54, PCDHGA4, OCM, MS4A2, OR52N5, FAM43B, IFFO1,
BIN2, LAMB4, CSAG3, ADRB2, LRRC73, ANKRD33, MYH15, MYH1, CD3E, MAPK11, FAM131C, TSNAXIP1, HORMAD1, GABRD, TACR1, EMX2, GNRH1, CLEC20A, BPIFC, GFI1B, FIMP1, INSL3, MC5R, TEX26, CYB561D1,
OC90, FNDC8, STOML3, NKIRAS2, LCNL1, NCMAP, HNF1B, EXTL1, MEPE, IQCJ, ALPK2, TFEC, C11orf87, CHRNA1, CPB2, DNAH12, DCAF8L2, TEX53, CATSPERH, PLK1, ZCCHC18, ADAD2, EVI2A, ZNF467, MSMP,
MYOM3, UBE2L5, SCNN1G, TSHZ1, HCN1, TNFSF15, SPINK14, APOL6, ANKRD55, KLF1, CD83, DDHD1, ANKS4B, WNT11, DOCK5, CCDC62, SLC5A9, FAM9C, PRSS53, AQP7, SLCO2B1, ANGPTL8, PTP4A1, C19orf67, GJB3,
PDIA5, BHMT2, CRYBA4, CHIT1, WDR6, MYL4, OXER1, CABP5, BMP5, CELF5, IL21R, PRR7, TMEM132C, CCL25, PLCH2, GPR35, PCDHGA11, CXCR4, TBX1, FBXO47, RFC3, TCF21, ACBD4, HIC1, ZIC4,
INHA, ZBTB16, FAM133B, LIX1, PSEN1, LBP, NUDT21, CD53, TSKS, POMC, OXSR1, HACD2, SOWAHB, GFI1, TBL3, PHACTR3, ASB9, SDCBP2, CLMP, STAG3, LST1, NR0B1, NFAM1, MAPRE1, P2RY2,
PTGER1, ZBTB26, OR51M1, ACP4, ESR1, BEAN1, TBATA, SLC30A4, CBR4, ARMCX3, MT4, TRIP13, HAPLN2, GLYAT, PYCR1, AKR1C2, OR9H1, SLC52A1, EVPL, SIK2, MAGEA12, SSTR1, SSTR3, FAM9B, PTK6,
CHRDL2, CCDC85A, SLC46A2, AKR7A3, IL17C, TMEM31, EPO, CLDN34, ANXA2R, GRIN3B, SCRG1, POMGNT1, KANSL1L, SMIM22, ERVV-1, P2RY13, MAEA, GCKR, C3, DLX4, TRA2B, PNLIPRP2, PSG8, ITIH2, SLC6A1,
TDRD6, OPRL1, FCN3, ATP2B3, CSTA, LRRC31, TG, GRK3, SYNJ2BP, ANGPT4, GJA3, CATSPER3, LOC124903317, RALGPS1, MSN, PCARE, OR2J2, BARX2, GPC2, CDC42EP3, PROZ, LIPH, NXPH3, SERPIND1, SLC22A8,
SPACDR, EXOSC7, SCP2D1, TLCD3B, LLPH, ZNF492, GUCA1A, CCDC80, TDRD9, TUBA4B, SHC4, SRRM5, SPATS1, RRAGA, BCL2L15, ATP5MGL, TXLNB

Silenced gene: ITPKC
